Set: A549 AG-490 10UM 24H
Species: Homo sapiens
Database: Enrichr library Sciplex Drug Perturbation Signatures 2025
Set type: genes differentially expressed after treatment with a drug or compound
Resource: https://jaspar.elixir.no/

Up-regulated or higher (500):
AAK1, AATF, ABHD12, ABHD18, ABLIM1, ACACA, ACOD1, ACTN4, ACTR2, ADAM10, ADAM17, ADAM9, AFTPH, AGPAT3, AHCYL1, AHNAK, AHNAK2, AKR1A1, AKR1B10, AKR1C1, AKR1C2, AKR1C3, ALDH1A1, ALDH3A1, ALKBH1,
ANKH, ANKMY1, ANKMY2, ANKS1B, ANXA1, ANXA11, ANXA2, APP, ARFGEF1, ARID1B, ARL6IP1, ASAP1, ASCC1, ATAD2, ATP10A, ATP5F1E, ATXN1, ATXN7L1, B4GALT5, BAG3, BARD1, BAZ2B, BIRC6, BOD1L1, BORCS5,
BRAF, BTBD7, C2CD3, CALR, CAMK2G, CAMSAP2, CANX, CAV1, CAVIN1, CBL, CBX5, CCDC137, CCT7, CD151, CEMIP2, CENPF, CENPH, CENPP, CEP128, CERT1, CHCHD3, CHD4, CHSY1, CKAP4, CLIP2,
CLOCK, CLSTN1, CLTC, CMTM6, CMTM8, CNNM1, CNOT1, CNTN1, COL4A2, COL4A4, COL5A2, COMMD1, CORO1C, COX7A2, COX7C, CPEB3, CPSF6, CRADD, CSPP1, CTCF, CTSD, CYB5R3, CYBA, CYP24A1, CYRIB,
CYTH3, DCAF7, DCBLD2, DCLK2, DDB1, DDRGK1, DDX10, DDX46, DDX52, DECR1, DGKG, DHX15, DIAPH1, DIS3L, DLG5, DMAC2, DNAAF2, DNAJC10, DNM1L, DOCK5, DPF2, DST, DZIP1, ECE1, ECT2,
EFTUD2, EHD1, EIF2AK4, EIF3B, EIF3I, EIF4G3, ENO1, EPDR1, EPHX1, EPRS1, ERC2, EVI5, EXOC3, EXOC6B, F2R, FADS2, FAF2, FAM168A, FARSB, FBXL17, FBXO17, FBXO34, FER, FKBP10, FLNA,
FLNB, FMNL2, FNBP4, FRMD3, FRMD5, FTO, GALNT14, GANAB, GAPDH, GCLM, GINS1, GINS4, GJD3, GLIS3, GLO1, GPBP1L1, GPR39, GRB2, GSTCD, GSTP1, GTF3C1, H4C3, HDLBP, HEATR5A, HIPK2,
HNRNPD, HSP90AA1, HSP90AB1, HSP90B1, HSPA5, IDE, IGF1R, IGF2BP1, IGF2R, INTS10, INTS9, IQCB1, IQCE, IRAK1, ITCH, ITFG1, ITSN1, KCMF1, KDELR1, KDM4C, KIAA0319L, KIAA1671, KIF22, KIFC3, KLHL8,
KMT2A, KMT2C, KMT2E, KPNA4, KRT18, KRT8, KRT81, KTN1, LAPTM4A, LCOR, LDHA, LGALS12, LGMN, LHFPL2, LIMK1, LIN28B, LITAF, LOC112694756, LPP, LRBA, LRP6, LRRC23, LRRC58, LRRC8A, MACF1,
MAGED1, MAGT1, MALT1, MAP1B, MAP3K20, MAP4, MAP7, MAPK9, MARCKS, MARK3, MAVS, MCM6, MED14, METTL2A, MFSD12, MGST1, MIA2, MINDY3, MISP, MKI67, MKLN1, MLEC, MRPL20, MRPS18B, MSH3,
MSI2, MTHFD1L, MUSK, MYL6, MYO19, MYO1B, MYOF, MZT2B, NAMPT, NBEA, NCAPD2, NCOA1, NCOA7, NDUFAB1, NDUFS1, NDUFS6, NEBL, NEDD4L, NFIA, NFIB, NIPA1, NIPSNAP2, NKTR, NLGN4Y, NONO,
NOP58, NPEPPS, NPLOC4, NPTN, NR2C1, NRCAM, NRP2, NSMCE1, NSUN3, NT5DC2, NUDCD3, NUDT5, NUP153, NUP35, NUP88, ODR4, OS9, OSBPL3, OSGIN2, OTUB1, OXNAD1, OXR1, P4HB, PACS1, PALLD,
PARP1, PBX1, PCDHB16, PCMTD2, PCNX4, PCYOX1, PDE4B, PDE6D, PDIA4, PDIA6, PDPR, PEBP1, PEPD, PFN1, PHF3, PHKB, PIGN, PIP5K1A, PITPNC1, PKM, PLA2G4A, PLCXD3, PLEKHA7, POLE2, POLH,
POLR2L, PON2, POTEF, PPFIBP2, PPIB, PPIG, PPP1R12A, PPP3CA, PPP3CC, PPP4R3B, PPP6R2, PRDM2, PRDX4, PRKAG1, PRKAR2A, PRRC2C, PRSS23, PSMA7, PSMB7, PSMD11, PSME4, PTAR1, PTEN, PTMS, PTPRA,
PTPRJ, R3HDM2, RAB11FIP3, RAB33B, RABGAP1L, RACK1, RAD21, RANBP10, RANBP9, RASSF8, RBFOX3, RBMS1, REEP3, RESF1, REXO2, RHBDD3, RHOBTB3, RILPL1, RNF115, RNF121, ROBO1, ROCK2, RORA, RPL13A, RPL23,
RPL31, RPLP0, RPS17, RPS24, RPS8, RPSA, RREB1, RSL24D1, RSPO3, S100A10, S100A4, SACS, SCARB1, SCD, SCFD1, SCFD2, SEC23A, SEC61A1, SEL1L, SEL1L3, SEPTIN7, SERP1, SERPINB9, SET, SETBP1,
SETX, SGMS1, SH3PXD2A, SIGMAR1, SIK3, SIPA1L3, SKA2, SKAP2, SLC15A4, SLC17A5, SLC25A17, SLC2A1, SLC35B4, SLC38A10, SLC3A2, SLC41A2, SLC6A6, SLC7A5, SLIT3, SMAD3, SMAD6, SMCHD1, SPINT2, SPPL3, SRGAP1,
SRRM2, SRSF4, SRSF7, SSH2, SSR1, STARD3, STIM1, STIP1, STRN, STT3B, STX7, STX8, SUPT6H, SYNE2, TACC3, TAF1, TAF15, TBC1D8, TBL1XR1, TCOF1, TET2, TFPI2, TGFBI, THUMPD3, TK1,
TKT, TLK1, TLK2, TLN1, TM2D1, TMCC1, TMEM131, TMEM230, TMEM87B, TMSB10, TNS3, TOLLIP, TPD52L1, TPX2, TRAK1, TRNP1, TSPAN5, TTC17, TTC7A, TUT7, TXNRD1, TYW1, UBC, UBE2E3, UBE2O,
UBL4A, UBXN4, UGDH, UNC45A, USO1, VKORC1, VKORC1L1, VPS26A, VPS41, VPS72, WDPCP, WNK1, XPO4, XRCC3, YWHAB, YWHAG, ZC3H15, ZFHX3, ZFYVE16, ZMYM1, ZNF37A, ZNF507, ZNF609, ZNF618, ZNF710

Down-regulated or lower (500):
HOMER2, LRMDA, BCAS3, PRKCA, NCOR2, SLTM, MAP3K14, PPP3CB, CCNYL1, FN1, NOL10, THRB, STK24, PCSK5, KIAA1549, RAB2A, MYO18A, TCP1, RTN4, PRKAA1, PLAUR, GALNT1, ZNF652, PRKCE, ALDH2,
PCDH9, VPS13D, FLVCR1, ITGB4, SMURF2, NDUFAF6, EPB41L5, ABCC3, MED13L, HDGF, WWP1, HSD17B14, EPS8L2, ALDH3A2, CHKA, POU2F1, ATXN10, ZNF638, DNMT3A, COP1, BASP1, EZR, THSD4, SMAD2, SLC22A3,
ITGA3, FAT1, MUC5B, CCT4, SEPTIN10, WDR20, DAZAP2, CAAP1, HGSNAT, COL4A6, PTPRM, NEDD4, GOLGB1, ASPH, NPM1, VIRMA, MLLT3, MTA3, PDE10A, OPHN1, CLDN2, LRP10, RBBP8, CXADR, MYO1D,
PLEKHA5, FNDC3B, SLC4A4, PPA2, PTPRG, HNRNPC, ACTG1, JMJD1C, MDM2, RNF145, EGLN1, RERE, ZFAND3, RAI1, ATP9A, DKK1, INPP4B, THSD7A, OST4, CRTC3, LGR4, TTL, UBE2K, MEGF9, HUWE1,
RPL11, EFNA5, LIMCH1, TRAP1, MVP, TNFRSF10B, BRD7, RHOF, PIKFYVE, PPM1B, XRN1, ASH1L, SNRNP70, LAMA5, LTBP1, ARL15, NINL, AOPEP, PTPRS, TRIP12, GORASP2, RANBP17, MUC5AC, MRPL13, KPNA1,
ARHGEF28, PMEPA1, PDE8A, GLG1, EMC10, METTL16, CD46, KLHL24, RHOA, NEB, PPP6R3, PNPT1, RPS19, PPP2R5E, USP48, TAF3, GMDS, LSM14A, UHRF2, SF3B1, FRK, FGA, UBE2B, SEZ6L2, MBTD1,
NCOA3, PRKD2, MYO1E, AFF1, CYB5B, RALY, BTBD1, TXNDC12, SEPTIN6, KIF13A, GOLM1, ILRUN, ST8SIA4, PDE3A, VAC14, LPGAT1, PI4KA, TNRC6B, MEGF8, CCDC57, N4BP2L2, RPL29, TACC2, RNF213, NOSTRIN,
SESTD1, SUSD1, DHDDS, ATP8B1, PSMD12, RHPN2, CPLX2, CUX1, CSE1L, FANCL, DCP1A, SPAG9, ERMP1, GSR, AQR, P3H4, PCNA, SUZ12, UNK, POLR3C, ARID4B, CLASP1, RPS16, PDXK, SYT1,
S100PBP, MCU, DENND4A, SUMF1, LIMS1, LUC7L, ANKRD30A, SYAP1, PPP4R3A, SLC4A7, PHACTR4, COG5, AGAP1, HSPA9, TM4SF1, CHD8, RNF19A, TANGO6, ABCC4, PRPF3, RBPMS, SMARCC1, TOP3A, PLOD2, PITPNA,
TUBA1C, IGFBP3, PAPPA, DGKH, RBM4, GPATCH8, SREBF2, SLC16A4, CP, VRK3, TGFBR2, SIDT1, FRMD4A, EML4, RNASE12, UBA2, CDK13, PATJ, FOXP1, CLTA, TNPO2, FOXK2, USP53, SMOC1, AFAP1,
XPO1, YWHAZ, KRIT1, SNAP25, NMT1, PLCB1, EDN1, KANSL1, HERC4, RPL10A, GTPBP4, SLC25A13, HNRNPU, ZNF518A, CASK, BMPR1B, XIAP, ZMAT4, RHEB, RPS3, RAB1A, MPRIP, SMYD3, PSD3, TUBB4B,
RTN4RL2, IL18, CFH, GRAMD1B, KAT6A, NLK, SHANK2, SH3D19, NT5C2, PPCDC, RAB3GAP2, SYMPK, NEO1, RPS27A, TNRC18, ZRANB2, SDCCAG8, SF1, PTK2, ITGB1, CREBBP, GPRC5A, NFAT5, DGUOK, CDK6,
PER2, GRB10, DNAJC22, ZMYM2, SLC22A23, MACROD2, DENND1A, USP3, HADHA, PDE7B, GRB14, SPPL2A, WWC1, TJP1, HDAC8, TCF7L2, GFPT1, CLU, GOLPH3L, ABCC1, TFDP2, USP36, WWTR1, PARD3, XRN2,
CACNA1D, PLA2R1, LNPEP, CYSTM1, TPM4, RPAP2, CLIP4, POFUT3, RPS6KC1, CNTNAP3B, DCAF6, CDC27, GNG12, VMP1, ZSWIM6, ECI1, CLIP1, OGDH, HECTD1, EVA1C, PTGR1, RPGR, IGF2BP3, GBE1, WDR44,
RRBP1, PDS5A, FOXK1, TXLNG, ACSL3, AKAP13, EIF2AK2, SECISBP2, TNRC6A, GOLGA4, ARF4, LPAR1, ARHGAP26, MORF4L1, ZBTB7A, FAM107B, MEF2D, CTNNB1, SLC7A6, NRP1, DIAPH2, WWOX, PREPL, TCP11L1, NHSL1,
EPB41L4A, EIF3K, PHACTR2, SLC71A2, SKIC3, NEK7, BRMS1L, MAP4K5, CLINT1, LTAP1, LDHB, AUTS2, FAM222B, HERC1, TUT4, NGLY1, BRD4, GIGYF2, CNKSR3, UBE2D3, MTERF1, SPTBN1, VEZT, MAML3, TMEM65,
ANXA4, SLC25A43, RBM39, DHX57, GAREM1, CTNND1, KATNBL1, FGL1, PUS7, RFX7, NUFIP2, CTBP2, FHIT, TRA2B, RAPH1, NRG1, DNM1, RAP1B, CEP95, PIR, RPL19, DTNB, NBEAL1, VPS13C, LRP5,
PAK4, UBAP1, PHGDH, ENSA, GPCPD1, IMMP2L, CD44, TFPI, ASAP2, MTUS1, IGF2BP2, CA12, HEXA, SMIM14, INTS1, MICU1, ETNK1, RPL15, CEP170, GARRE1, EHBP1, EPB41L1, LARGE1, FOSL1, REV3L,
LARP4B, OGA, AK1, MAP4K4, RPLP1, UNC13B, PDE1C, ANK3, BCL11B, PLEKHG2, TRA2A, DNAAF9, AHI1, ZNF146, OSBPL10, PHIP, TMOD3, COPB1, LGSN, ULK1, SMOX, SVIL, COL4A5, APMAP, ARIH1,
HS2ST1, IREB2, ARID2, SCAF8, DAPK1, SNX29, FA2H, DENND5B, PABPC1, CLPTM1, EXOC4, MGAT5, ITSN2, SLC9A2, NQO1, NOTCH3, MTDH, TGM2, SMC6, ZBTB20, GULP1, PKN1, TNKS, UTRN, FILIP1
